# estradiol-365

Organism: Homo sapiens
Source: Harmonizome dataset CMAP Signatures of Differentially Expressed Genes for Small Molecules
Set type: small molecule perturbation
Association: gene-small molecule associations by differential expression of gene following small molecule perturbation
Measurement: gene expression by microarray

Increased expression (99):
ARHGAP19, TRAC, YLPM1, MPPE1, NR3C1, LUZP1, BCAS1, PRG3, SLC25A28, PLEKHG3, SSTR2, THBS4, B3GAT3, SLAMF8, CEACAM1, ZKSCAN1, GNA11, COL1A2, SLC6A3, RAB8B, EXOC7, STX12, ATP13A2, ASCL3, CDH8,
FBLN5, ORC4, GPRC5B, PTEN, FZD10, GNRH2, MPV17, NF1, RFTN1, IL19, RAB11FIP3, TRAF2, FAM153A, TSPAN32, PLCD1, FASTK, SIRPA, HMX1, CDK6, SNORA21, RARA, SLC66A1, YJU2, CLUHP3, ASTE1,
CRYAB, NUDT1, NOL3, WNT7A, GULP1, SLC39A9, CADM3, CDC25C, TXNRD2, HNF4A, FOSL2, TGFA, RAB3D, TP63, SRSF1, ARPC4, BHLHE40, BRCA1, EVPL, DDX28, SLC7A8, KLF2, ACAN, MYO1F, MRNIP,
FOLR3, HMGA1, FAM76A, GADD45B, ECM2, HLA-G, DNAH3, MT1HL1, HSPA4, PFKFB2, TAF1C, PARVA, MYL3, HNF1A, NRF1, KIAA0040, COBL, ZFHX2, IKZF2, CDKN2A, BMPR2, TG, ACTG2, SEMA6B

Decreased expression (98):
- AAAS (aladin WD repeat nucleoporin)
- ACVRL1 (activin A receptor like type 1)
- APBB1 (amyloid beta precursor protein binding family B member 1)
- BNC1 (basonuclin zinc finger protein 1)
- BNIP2 (BCL2 interacting protein 2)
- CARS2 (cysteinyl-tRNA synthetase 2, mitochondrial)
- CBL (Cbl proto-oncogene)
- CBX8 (chromobox 8)
- CCDC87 (coiled-coil domain containing 87)
- CD2 (CD2 molecule)
- CEP41 (centrosomal protein 41)
- CIDEB (cell death inducing DFFA like effector b)
- CORO1A (coronin 1A)
- CYP1A1 (cytochrome P450 family 1 subfamily A member 1)
- DCLRE1A (DNA cross-link repair 1A)
- DGCR11 (DiGeorge syndrome critical region gene 11)
- ECE2 (endothelin converting enzyme 2)
- EDA2R (ectodysplasin A2 receptor)
- EGLN1 (egl-9 family hypoxia inducible factor 1)
- FARP2 (FERM, ARH/RhoGEF and pleckstrin domain protein 2)
- FBXL2 (F-box and leucine rich repeat protein 2)
- FCGR1BP (Fc gamma receptor Ib, pseudogene)
- FGGY (FGGY carbohydrate kinase domain containing)
- FRMD1 (FERM domain containing 1)
- FSTL4 (follistatin like 4)
- GABRQ (gamma-aminobutyric acid type A receptor subunit theta)
- GFAP (glial fibrillary acidic protein)
- GLI1 (GLI family zinc finger 1)
- GNAT3 (G protein subunit alpha transducin 3)
- GP9 (glycoprotein IX platelet)
- GSPT2 (G1 to S phase transition 2)
- HINFP (histone H4 transcription factor)
- HTR1E (5-hydroxytryptamine receptor 1E)
- IFIT2 (interferon induced protein with tetratricopeptide repeats 2)
- IL36A (interleukin 36 alpha)
- KBTBD4 (kelch repeat and BTB domain containing 4)
- KLHDC8A (kelch domain containing 8A)
- KLHL11 (kelch like family member 11)
- KLHL25 (kelch like family member 25)
- KLHL3 (kelch like family member 3)
- LIN28A (lin-28 RNA binding posttranscriptional regulator A)
- LINC00474 (long independently transcribed non-coding RNA 474)
- LOC81691
- LUZP2 (leucine zipper protein 2)
- MACROH2A2 (macroH2A.2 histone)
- MAGEC3 (MAGE family member C3)
- MAOB (monoamine oxidase B)
- MC3R (melanocortin 3 receptor)
- MRPL41 (mitochondrial ribosomal protein L41)
- MT4 (metallothionein 4)
- MYL1 (myosin light chain 1)
- MYOZ3 (myozenin 3)
- OPRK1 (opioid receptor kappa 1)
- PARP8 (poly(ADP-ribose) polymerase family member 8)
- PCDH11X (protocadherin 11 X-linked)
- PCOTH (prostate and testis expressed opposite C1QTNF9B and MIPEP)
- PDZD7 (PDZ domain containing 7)
- PECR (peroxisomal trans-2-enoyl-CoA reductase)
- PGC (progastricsin)
- PHC1 (polyhomeotic homolog 1)
- PIGH (phosphatidylinositol glycan anchor biosynthesis class H)
- PITPNM1 (phosphatidylinositol transfer protein membrane associated 1)
- PLA2G2A (phospholipase A2 group IIA)
- POMT1 (protein O-mannosyltransferase 1)
- POPDC2 (popeye domain cAMP effector 2)
- PRKCZ (protein kinase C zeta)
- PRO2964
- RANBP17 (RAN binding protein 17)
- SCNN1B (sodium channel epithelial 1 subunit beta)
- SERPINB2 (serpin family B member 2)
- SLC10A2 (solute carrier family 10 member 2)
- SLC39A2 (solute carrier family 39 member 2)
- SLC9A1 (solute carrier family 9 member A1)
- SLC9A5 (solute carrier family 9 member A5)
- SPOCK1 (SPARC (osteonectin), cwcv and kazal like domains proteoglycan 1)
- ST6GALNAC2 (ST6 N-acetylgalactosaminide alpha-2,6-sialyltransferase 2)
- STAB2 (stabilin 2)
- STARD8 (StAR related lipid transfer domain containing 8)
- STAT5A (signal transducer and activator of transcription 5A)
- TARBP1 (tRNA guanosine 2 -O-methyltransferase TARBP1)
- TCEAL2 (transcription elongation factor A like 2)
- TESMIN (testis expressed metallothionein like protein)
- TFAP4 (transcription factor AP-4)
- THBS2 (thrombospondin 2)
- TMEM50A (transmembrane protein 50A)
- TMPRSS5 (transmembrane serine protease 5)
- TNFRSF13B (TNF receptor superfamily member 13B)
- TNFSF4 (TNF superfamily member 4)
- TSLIG2 (tRNA splicing ligase complex subunit 2)
- TWIST1 (twist family bHLH transcription factor 1)
- UBQLN4 (ubiquilin 4)
- USP27X (ubiquitin specific peptidase 27 X-linked)
- VWA1 (von Willebrand factor A domain containing 1)
- WNT2 (Wnt family member 2)
- ZC4H2 (zinc finger C4H2-type containing)
- ZIC4 (Zic family zinc finger 4)
- ZNF394 (zinc finger protein 394)
- ZNRF4 (zinc and ring finger 4)
